Set: EX229_SW 900
Species: Homo sapiens
Database: Harmonizome dataset Tahoe Therapeutics Tahoe 100M Perturbation Atlas
Description: EX229 perturbation in SW 900 cell line (Tahoe Therapeutics)
Set type: drug perturbation
Association: gene-drug perturbation associations by differential expression of gene following drug perturbation
Measurement: gene expression by RNA-seq

Increased expression (100):
CXCL8 GAPDH HSP90B1 ZSWIM6 FNDC3B P4HB EXT1 TFPI2 FAT1 HIVEP2 ATP2B1 ITGA2 CANX PLOD2 HSP90AA1 P4HA1 SFTPA2 GBE1 ITGA1 ABL2 EREG APLP2 GPATCH2L ARIH1 SVIL
ENO1 KCNMA1 HSP90AB1 NPM1 MGAT5 SIK3 TXNIP AGPAT4 SUCO FOS RABGEF1 BIRC3 ZC3H11A HSPA8 SQSTM1 ASPH NAMPT RAB10 PDIA3 SMAD3 GOLGA4 CRIM1 TRIO SEC31A HUWE1
NR3C1 DNAJC3 GALNT2 PPP1R15A CLTC CRY1 NFATC2 GRB10 SYT1 CALR SEPTIN9 PHLDA1 ELL2 TPM3 EMP1 AHR B2M FOSB COG6 CALU PLCB1 NFKB1 EEF1A1 ZFAND3 PDIA4
NUP58 MYO10 ARRDC3 RFX2 GOLGB1 NDEL1 PAPOLA ANO6 SEC24A MAP3K5 JARID2 SIRT1 PSD3 HDLBP GFPT1 STK10 FAM13A ASCC3 MACF1 SEMA4A SGMS2 SEC23A TTC3 LOC102724023 AHI1

Decreased expression (100):
CYP1B1 NRG1 PTMA TMSB10 RPL26 ZFP36L1 RPS3 ZBTB20 HLA-B STC2 TPT1 RPS24 HIF1A RPL35A RPL34 VCL RPS6 EIF5B RPL12 RPS27A RPS19 H1-0 HNRNPH1 ACTG1 AEBP2
TMSB4X RTN4 RPL37A ENAH RPS21 CREBRF RPL11 PNISR RBM25 KLHL24 DNAH14 PTGS2 RPLP1 FN1 CCDC91 KLHL5 GARS1 DNAH5 PTPRD GCC2 TFPI GPRC5A WSB1 HMGA2 SLC25A36
UQCRB KDM5B TOMM20 NDRG1 SOX4 S100A6 SMURF2 FBXO32 ZNF292 RPL37 HBP1 KPNB1 RPS17 NUCKS1 NPEPPS PIM3 FAM20C RPS10 NEMF TMEM156 RPL36 GNAS IER3 ETV1 RPL28
ZMYND8 RPS8 ABCA1 OGA RPLP2 KMT2A RB1CC1 RPL19 LY6E RPS11 CTSD ANKRD1 MT1X ARID4B ACTN4 SMIM14 MARCKS MAP4 ZMYM2 RPS5 RHEB TPM4 POGZ FBXL20 RPL30
